Gene list: CPC006 EFO27 6H-7b-cis-10.0
Species: Homo sapiens
Database: Enrichr library LINCS L1000 Chem Pert
Set type: genes differentially expressed after treatment with a drug or compound
Resource: https://clue.io/

Up-regulated or higher (113):
ABCA1 ABCD3 ABR ACAA2 ACTB ADAMTS7 ADGRE5 ADH5 AFF1 AGK AGRN AIF1 AK2 AKAP8L AKAP9 ALDOB ANXA2P2 AOX1 AP2S1 ARG1 ATP2C1 ATP5MJ ATP6V0A2 BAG4 BNC2
BTN3A3 CACNB2 CAPRIN1 CCR3 CD80 CD81 CDHR1 CDV3 CEP97 CGREF1 CLN3 CNOT6 COMMD4 COQ8A CORO1A CRTC3 CRY2 CYP2E1 DENND2D DENR DICER1 EAF2 EID1 EP300 EPS8
ERGIC3 ERLIN1 FBXO21 FGF8 FUBP1 GYS1 HADHA HNRNPH2 HSP90B1 HSPH1 HUNK HUS1 IDE IDUA IGHM IL17RC IL6ST ITCH JMJD7 LAMP2 LOC100508797 LOXL1 MPP3 NPAS2 NPBWR2
NPHS1 NPHS2 NPR2 NR0B1 NR0B2 NRXN2 P2RY2 PHGDH PLEKHH3 PMP22 POLD4 PPP1R14B PPP3R1 PROS1 PRR14 PTK2B RASGRP2 REEP4 SFRP1 SMC1A SMYD3 SOX11 SYNGR3 SYNRG TADA3
TAF6 TALDO1 TANC2 TBC1D1 TEAD4 TGFBR2 TGM3 TMEM258 TRPM3 UBR7 XK ZNF329 ZNF586

Down-regulated or lower (70):
- ACOT7 (acyl-CoA thioesterase 7)
- ACSF2 (acyl-CoA synthetase family member 2)
- ACTB (actin beta)
- ADRB3 (adrenoceptor beta 3)
- AHNAK (AHNAK nucleoprotein)
- AQP1 (aquaporin 1 (Colton blood group))
- ARHGAP33 (Rho GTPase activating protein 33)
- ARID5B (AT-rich interaction domain 5B)
- ARL6IP4 (ARF like GTPase 6 interacting protein 4)
- ASB1 (ankyrin repeat and SOCS box containing 1)
- ASB4 (ankyrin repeat and SOCS box containing 4)
- ASMT (acetylserotonin O-methyltransferase)
- ATP2B2 (ATPase plasma membrane Ca2+ transporting 2)
- ATP5PO (ATP synthase peripheral stalk subunit OSCP)
- ATXN7L1 (ataxin 7 like 1)
- BABAM2 (BRISC and BRCA1 A complex member 2)
- BAX (BCL2 associated X, apoptosis regulator)
- BNIP3L (BCL2 interacting protein 3 like)
- BRD4 (bromodomain containing 4)
- CACNB1 (calcium voltage-gated channel auxiliary subunit beta 1)
- CACNG4 (calcium voltage-gated channel auxiliary subunit gamma 4)
- CALCB (calcitonin related polypeptide beta)
- CALD1 (caldesmon 1)
- CCN2 (cellular communication network factor 2)
- CDC14B (cell division cycle 14B)
- CDK1 (cyclin dependent kinase 1)
- CEP164 (centrosomal protein 164)
- CEP83 (centrosomal protein 83)
- CERS4 (ceramide synthase 4)
- CLCNKB (chloride voltage-gated channel Kb)
- CLDN7 (claudin 7)
- CLINT1 (clathrin interactor 1)
- CPS1-IT1 (CPS1 intronic transcript 1)
- CYFIP2 (cytoplasmic FMR1 interacting protein 2)
- DPP6 (dipeptidyl peptidase like 6)
- EGFR (epidermal growth factor receptor)
- ELP4 (elongator acetyltransferase complex subunit 4)
- ENPP1 (ectonucleotide pyrophosphatase/phosphodiesterase 1)
- FBLN1 (fibulin 1)
- FBN1 (fibrillin 1)
- FGFR2 (fibroblast growth factor receptor 2)
- FPGS (folylpolyglutamate synthase)
- FRS2 (fibroblast growth factor receptor substrate 2)
- FSD1 (fibronectin type III and SPRY domain containing 1)
- GATA3 (GATA binding protein 3)
- GNA14 (G protein subunit alpha 14)
- HBB (hemoglobin subunit beta)
- HS3ST1 (heparan sulfate-glucosamine 3-sulfotransferase 1)
- IFNA2 (interferon alpha 2)
- IL13RA1 (interleukin 13 receptor subunit alpha 1)
- JADE2 (jade family PHD finger 2)
- KCTD12 (potassium channel tetramerization domain containing 12)
- KIF5C (kinesin family member 5C)
- KNOP1 (lysine rich nucleolar protein 1)
- LINC01565 (long independently transcribed non-coding RNA 1565)
- LPGAT1 (lysophosphatidylglycerol acyltransferase 1)
- LSM14A (LSM14A mRNA processing body assembly factor)
- MIR9-1HG (MIR9-1 host gene)
- MTERF3 (mitochondrial transcription termination factor 3)
- NIPSNAP1 (nipsnap homolog 1)
- NR4A3 (nuclear receptor subfamily 4 group A member 3)
- NUCB1 (nucleobindin 1)
- PAX8 (paired box 8)
- RAB31 (RAB31, member RAS oncogene family)
- RAP1GAP (RAP1 GTPase activating protein)
- SESN1 (sestrin 1)
- SNHG20 (small nucleolar RNA host gene 20)
- SYPL1 (synaptophysin like 1)
- YWHAB (tyrosine 3-monooxygenase/tryptophan 5-monooxygenase activation protein beta)
- ZNF821 (zinc finger protein 821)
